Organism: Homo sapiens
Source: PTMsigDB
Category: sites that change under a treatment, curated by PhosphoSitePlus

Proteins with sites that go down (6):
- CAV1 (caveolin 1): Y14 down; PMID 18176934, 18922892
- PTK2 (protein tyrosine kinase 2): Y576 down; Y577 down; Y925 down; PMID 17449913, 17653080, 11468295, 21852560, 27226554
- EGFR (epidermal growth factor receptor): Y1092 down; Y869 down; PMID 17653080, 14764607
- PXN (paxillin): Y118 down; PMID 15817476, 15870699
- UGT2B7 (UDP glucuronosyltransferase family 2 member B7): Y438 down; PMID 19289110, 21056984
- SRC (SRC proto-oncogene, non-receptor tyrosine kinase): Y419 down; PMID 17190831, 15489898, 17828307, 18176934, 17653080, 12771140 and 4 more

Signature: PP2
